CPC004 HA1E 24H-triciribine-10.0
Homo sapiens, Enrichr library LINCS L1000 Chem Pert

Set type: genes differentially expressed after treatment with a drug or compound
Resource: https://clue.io/

Up-regulated or higher (98):
- AAGAB (alpha and gamma adaptin binding protein)
- ABCA5 (ATP binding cassette subfamily A member 5)
- ABCA6 (ATP binding cassette subfamily A member 6)
- ACRV1 (acrosomal vesicle protein 1)
- ACTL8 (actin like 8)
- ADAMTS2 (ADAM metallopeptidase with thrombospondin type 1 motif 2)
- ADAMTS7 (ADAM metallopeptidase with thrombospondin type 1 motif 7)
- ADAR (adenosine deaminase RNA specific)
- ADCY2 (adenylate cyclase 2)
- AGL (amylo-alpha-1,6-glucosidase and 4-alpha-glucanotransferase)
- AGO2 (argonaute RISC catalytic component 2)
- AICDA (activation induced cytidine deaminase)
- AKIRIN2-AS1
- AKR1C3 (aldo-keto reductase family 1 member C3)
- ALG6 (ALG6 alpha-1,3-glucosyltransferase)
- AMACR (alpha-methylacyl-CoA racemase)
- ANKRA2 (ankyrin repeat family A member 2)
- ANKRD12 (ankyrin repeat domain 12)
- APBA1 (amyloid beta precursor protein binding family A member 1)
- AQP1 (aquaporin 1 (Colton blood group))
- ARHGAP25 (Rho GTPase activating protein 25)
- ARHGAP33 (Rho GTPase activating protein 33)
- ARHGEF3 (Rho guanine nucleotide exchange factor 3)
- ART3 (ADP-ribosyltransferase 3 (inactive))
- ASCC3 (activating signal cointegrator 1 complex subunit 3)
- ATG10 (autophagy related 10)
- ATG12 (autophagy related 12)
- B4GALT4 (beta-1,4-galactosyltransferase 4)
- BCL10 (BCL10 immune signaling adaptor)
- BCR (BCR activator of RhoGEF and GTPase)
- BLNK (B cell linker)
- BLOC1S1 (biogenesis of lysosomal organelles complex 1 subunit 1)
- BNC2 (basonuclin zinc finger protein 2)
- CALU (calumenin)
- CAPRIN1 (cell cycle associated protein 1)
- CASKIN2 (CASK interacting protein 2)
- CCR3 (C-C motif chemokine receptor 3)
- CDC40 (cell division cycle 40)
- CEP85 (centrosomal protein 85)
- CEP97 (centrosomal protein 97)
- CGREF1 (cell growth regulator with EF-hand domain 1)
- CHRM5 (cholinergic receptor muscarinic 5)
- CIB2 (calcium and integrin binding family member 2)
- CLDN8 (claudin 8)
- CREB1 (cAMP responsive element binding protein 1)
- CSNK1G1 (casein kinase 1 gamma 1)
- CST8 (cystatin 8)
- CTSE (cathepsin E)
- CUL9 (cullin 9)
- CYSLTR1 (cysteinyl leukotriene receptor 1)
- DENR (density regulated re-initiation and release factor)
- DIAPH1 (diaphanous related formin 1)
- DKK3 (dickkopf Wnt signaling pathway inhibitor 3)
- DNAJB5 (DnaJ heat shock protein family (Hsp40) member B5)
- EI24 (EI24 autophagy associated transmembrane protein)
- EPB41L1 (erythrocyte membrane protein band 4.1 like 1)
- EPB41L3 (erythrocyte membrane protein band 4.1 like 3)
- FAM53B (family with sequence similarity 53 member B)
- FASTKD5 (FASTK mitochondrial RNA regulator 5)
- FMO2 (flavin containing dimethylaniline monoxygenase 2)
- FUBP1 (far upstream element binding protein 1)
- GATA2 (GATA binding protein 2)
- GCAT (glycine C-acetyltransferase)
- GTF2H2B (general transcription factor IIH subunit 2B (pseudogene))
- GYS1 (glycogen synthase 1)
- H2BC8 (H2B clustered histone 8)
- HEG1 (heart development protein with EGF like domains 1)
- HESX1 (HESX homeobox 1)
- HLF (HLF transcription factor, PAR bZIP family member)
- HSPA13 (heat shock protein family A (Hsp70) member 13)
- JPT2 (Jupiter microtubule associated homolog 2)
- KCNK7 (potassium two pore domain channel subfamily K member 7)
- KIF5C (kinesin family member 5C)
- LMO4 (LIM domain only 4)
- LYRM1 (LYR motif containing 1)
- ME2 (malic enzyme 2)
- MELK (maternal embryonic leucine zipper kinase)
- MISP (mitotic spindle positioning)
- MPC2 (mitochondrial pyruvate carrier 2)
- MVB12B (multivesicular body subunit 12B)
- NMT1 (N-myristoyltransferase 1)
- NOL3 (nucleolar protein 3)
- NOSIP (nitric oxide synthase interacting protein)
- PAK6 (p21 (RAC1) activated kinase 6)
- PCM1 (pericentriolar material 1)
- POLD4 (DNA polymerase delta 4, accessory subunit)
- RAD23A (RAD23 nucleotide excision repair protein A)
- RPS5 (ribosomal protein S5)
- RUVBL1 (RuvB like AAA ATPase 1)
- SMARCD2 (SWI/SNF related BAF chromatin remodeling complex subunit D2)
- SMC1A (structural maintenance of chromosomes 1A)
- STAT1 (signal transducer and activator of transcription 1)
- STAT3 (signal transducer and activator of transcription 3)
- SYNGR3 (synaptogyrin 3)
- TMEM50A (transmembrane protein 50A)
- TWF2 (twinfilin actin binding protein 2)
- UBE2C (ubiquitin conjugating enzyme E2 C)
- ZC3H7B (zinc finger CCCH-type containing 7B)

Down-regulated or lower (100):
UCP3 PRDM5 GMDS CFHR4 ELP4 CCDC92 TLR5 CA12 CR2 BRD3OS IGFBP1 SHTN1 ADCK2 RREB1 ASAP2 OR10J1 CLTA RAB27A KLHDC8A RPA1 HNRNPA3 PRX TMEM106C TCF12 ZSCAN12
C11orf71 BATF PDLIM1 PRCP INTS9 ARAP3 LMX1B DYRK1B PGM5 PROM1 ITCH ZNF132 TNFAIP8 CCDC59 ARHGAP28 GGCX HPCA KNOP1 ANAPC5 DNAJB1 PCBD1 MDN1 CIZ1 RASA1 TRAM2
NOX4 NKAPD1 ACAA2 PTPN22 DDX28 ALMS1 BCL7A DPY19L2P2 ZRSR2 DISC1 GM2A ZNHIT1 ST8SIA3 ZKSCAN4 JUN GMNN REEP4 PPP1R14B NFIB NCR1 CLASP2 LAMB4 POLR2I CUL4B GUF1
FRS2 NPEPL1 COPZ1 KIR3DL1 LILRB3 ZNF93 GRM8 L1CAM ADSS2 AKT1 ISG20L2 HNRNPL KDR GFUS ADARB1 SLC27A3 NR2E3 IFT81 CRTAP DOCK10 ASS1 KIFBP TG ERBIN PPBP
